CPC006 JHUEM2 6H-4-demethoxydaunorubicin hydrochloride (65)-0.08
Homo sapiens, Enrichr library LINCS L1000 Chem Pert

Set type: genes differentially expressed after treatment with a drug or compound
Resource: https://clue.io/

Up-regulated or higher (80):
- ACSF2 (acyl-CoA synthetase family member 2)
- ADH5 (alcohol dehydrogenase 5 (class III), chi polypeptide)
- ANK1 (ankyrin 1)
- APOE (apolipoprotein E)
- APOOL (apolipoprotein O like)
- ARID5B (AT-rich interaction domain 5B)
- ASXL2 (ASXL transcriptional regulator 2)
- ATG9A (autophagy related 9A)
- ATP2B2 (ATPase plasma membrane Ca2+ transporting 2)
- CAPZA2 (capping actin protein of muscle Z-line subunit alpha 2)
- CARMIL1 (capping protein regulator and myosin 1 linker 1)
- CD3G (CD3 gamma subunit of T-cell receptor complex)
- CD4 (CD4 molecule)
- CGA (glycoprotein hormones, alpha polypeptide)
- COL1A1 (collagen type I alpha 1 chain)
- CREB3L1 (cAMP responsive element binding protein 3 like 1)
- DDB2 (damage specific DNA binding protein 2)
- DPF2 (double PHD fingers 2)
- DTNA (dystrobrevin alpha)
- DYRK1B (dual specificity tyrosine phosphorylation regulated kinase 1B)
- EI24 (EI24 autophagy associated transmembrane protein)
- FERMT2 (FERM domain containing kindlin 2)
- GNB1 (G protein subunit beta 1)
- GNPAT (glyceronephosphate O-acyltransferase)
- HAVCR1 (hepatitis A virus cellular receptor 1)
- HEBP1 (heme binding protein 1)
- HTR3A (5-hydroxytryptamine receptor 3A)
- HTR5A (5-hydroxytryptamine receptor 5A)
- HUNK (hormonally up-regulated Neu-associated kinase)
- HUS1 (HUS1 checkpoint clamp component)
- IGHM (immunoglobulin heavy constant mu)
- IL16 (interleukin 16)
- INHBE (inhibin subunit beta E)
- ITGA10 (integrin subunit alpha 10)
- ITGB3BP (integrin subunit beta 3 binding protein)
- ITPK1 (inositol-tetrakisphosphate 1-kinase)
- ITSN1 (intersectin 1)
- KAZALD1 (Kazal type serine peptidase inhibitor domain 1)
- KBTBD2 (kelch repeat and BTB domain containing 2)
- KCNA5 (potassium voltage-gated channel subfamily A member 5)
- KCND3 (potassium voltage-gated channel subfamily D member 3)
- KCNJ12 (potassium inwardly rectifying channel subfamily J member 12)
- KCNK15 (potassium two pore domain channel subfamily K member 15)
- KCNK5 (potassium two pore domain channel subfamily K member 5)
- KCNMA1 (potassium calcium-activated channel subfamily M alpha 1)
- KIF18B (kinesin family member 18B)
- KIRREL1 (kirre like nephrin family adhesion molecule 1)
- KNG1 (kininogen 1)
- LIMCH1 (LIM and calponin homology domains 1)
- LOXL2 (lysyl oxidase like 2)
- LSM14A (LSM14A mRNA processing body assembly factor)
- MAP2K2 (mitogen-activated protein kinase kinase 2)
- MARCHF1 (membrane associated ring-CH-type finger 1)
- MEIS3P1 (Meis homeobox 3 pseudogene 1)
- MLEC (malectin)
- MTCL1 (microtubule crosslinking factor 1)
- NBR1 (NBR1 autophagy cargo receptor)
- NCR3 (natural cytotoxicity triggering receptor 3)
- NPM1 (nucleophosmin 1)
- NPM3 (nucleophosmin/nucleoplasmin 3)
- NR4A3 (nuclear receptor subfamily 4 group A member 3)
- NRG1 (neuregulin 1)
- OAT (ornithine aminotransferase)
- PKP3 (plakophilin 3)
- PLEKHH3 (pleckstrin homology, MyTH4 and FERM domain containing H3)
- RETSAT (retinol saturase)
- RTN3 (reticulon 3)
- SYK (spleen associated tyrosine kinase)
- TADA3 (transcriptional adaptor 3)
- TAFAZZIN (tafazzin, phospholipid-lysophospholipid transacylase)
- TAX1BP1 (Tax1 binding protein 1)
- TBC1D1 (TBC1 domain family member 1)
- TEAD3 (TEA domain transcription factor 3)
- TFEB (transcription factor EB)
- TNFAIP8 (TNF alpha induced protein 8)
- WASHC3 (WASH complex subunit 3)
- WWOX (WW domain containing oxidoreductase)
- XRCC4 (X-ray repair cross complementing 4)
- ZNF329 (zinc finger protein 329)
- ZSCAN32 (zinc finger and SCAN domain containing 32)

Down-regulated or lower (63):
- ABCG1 (ATP binding cassette subfamily G member 1)
- ACOT13 (acyl-CoA thioesterase 13)
- ACSL5 (acyl-CoA synthetase long chain family member 5)
- ADCY2 (adenylate cyclase 2)
- AFF1 (ALF transcription elongation factor 1)
- AICDA (activation induced cytidine deaminase)
- AJAP1 (adherens junctions associated protein 1)
- ALDOA (aldolase, fructose-bisphosphate A)
- AP3S2 (adaptor related protein complex 3 subunit sigma 2)
- ARHGEF40 (Rho guanine nucleotide exchange factor 40)
- ARMC8 (armadillo repeat containing 8)
- ARTN (artemin)
- ASB1 (ankyrin repeat and SOCS box containing 1)
- ATP5MJ (ATP synthase membrane subunit j)
- ATXN7L1 (ataxin 7 like 1)
- BABAM2 (BRISC and BRCA1 A complex member 2)
- BAD (BCL2 associated agonist of cell death)
- BCL2 (BCL2 apoptosis regulator)
- C2CD2 (C2 calcium dependent domain containing 2)
- CAPN10 (calpain 10)
- CASKIN2 (CASK interacting protein 2)
- CD47 (CD47 molecule)
- CDK1 (cyclin dependent kinase 1)
- CHIC2 (cysteine rich hydrophobic domain 2)
- CILP (cartilage intermediate layer protein)
- CLEC1B (C-type lectin domain family 1 member B)
- CLPP (caseinolytic mitochondrial matrix peptidase proteolytic subunit)
- CNIH1 (cornichon family member 1)
- CTNND1 (catenin delta 1)
- CYB5B (cytochrome b5 type B)
- CYP2A6 (cytochrome P450 family 2 subfamily A member 6)
- DAXX (death domain associated protein)
- DPY19L2P2 (DPY19L2 pseudogene 2)
- EGFR (epidermal growth factor receptor)
- EPB41L1 (erythrocyte membrane protein band 4.1 like 1)
- ESRRA (estrogen related receptor alpha)
- GABRR2 (gamma-aminobutyric acid type A receptor subunit rho2)
- GADD45A (growth arrest and DNA damage inducible alpha)
- GFI1B (growth factor independent 1B transcriptional repressor)
- GLP2R (glucagon like peptide 2 receptor)
- GM2A (ganglioside GM2 activator)
- GPRASP3 (G protein-coupled receptor associated sorting protein family member 3)
- GPRC5B (G protein-coupled receptor class C group 5 member B)
- H4C4 (H4 clustered histone 4)
- IDH2 (isocitrate dehydrogenase (NADP(+)) 2)
- INPP1 (inositol polyphosphate-1-phosphatase)
- KLF3-AS1 (KLF3 antisense RNA 1)
- KNOP1 (lysine rich nucleolar protein 1)
- LIPA (lipase A, lysosomal acid type)
- ME2 (malic enzyme 2)
- MYL9 (myosin light chain 9)
- NTRK2 (neurotrophic receptor tyrosine kinase 2)
- OXA1L (OXA1L mitochondrial inner membrane insertase)
- OXCT1 (3-oxoacid CoA-transferase 1)
- PIK3C2B (phosphatidylinositol-4-phosphate 3-kinase catalytic subunit type 2 beta)
- POU2F2 (POU class 2 homeobox 2)
- PSME2 (proteasome activator subunit 2)
- QTMAN (queuosine-tRNA mannosyltransferase)
- STAT1 (signal transducer and activator of transcription 1)
- TFDP1 (transcription factor Dp-1)
- TMEM109 (transmembrane protein 109)
- ZC2HC1C (zinc finger C2HC-type containing 1C)
- ZNF862 (zinc finger protein 862)
